H2BC9
Homo sapiens, CM4AI KOLF21J CRISPRi Gene Perturbation Atlas, Harmonizome

Up-regulated genes (286):
AADAT, ACOT13, ACTL8, ADAD2, ADAM2, ADAP1, ADCY4, ADGB, ADGRE2, ADORA3, ADTRP, AKAP1, AKNAD1, ALDH3A1, ANKRD53, ARHGEF15, ARPC3, ARRDC3, ASCL2, ATG10, ATXN7L3B, B3GNT9, BDH2, BEST3, BOD1,
BOLL, BRINP3, BSPH1, C20orf204, C3orf22, CA6, CARNS1, CBX8, CCDC154, CCDC38, CCDC43, CD151, CD70, CDH10, CFAP418, CHAD, CHAF1A, CLEC11A, CLEC4D, CLEC4E, CLEC7A, CLIP4, CLRN1, CMTM3, CNGB1,
CNMD, COL1A2, COPZ2, COXFA4L3, CPA5, CRISPLD1, CSF3R, CTXND2, CYS1, DEK, DESI1, DGAT2L6, DIPK2B, DKK2, DLK2, DLX3, DNAAF1, DNAJC21, DUSP26, DYSF, EDNRB, ELOVL6, ENDOU, EOLA2, EPB42,
ERICH6B, ERMN, ERVW-1, F2, FAM107A, FANCD2, FBXO15, FIBIN, FNDC1, FNDC8, FNDC9, FOXJ1, FOXN4, FTSJ1, GAD2, GALNTL5, GGT6, GH2, GJA3, GPR21, GPRC6A, GRIN1, GRM6, GUCY1A1, H3C15,
HCRTR1, HSD17B8, HSPB9, IGFL4, IL2RB, IL2RG, ISL2, ISLR, KAT2A, KCNAB1, KCNAB3, KCNK9, KCNS1, KIAA0825, KIF4B, KLHL1, KLHL31, KLHL4, KLK12, KLK14, KLK2, LACRT, LBHD1, LILRB3, LIPH,
LMNTD2, LOC122539214, LOC124901449, LOX, LRRC32, LRRN4, LTA, MC4R, MCF2, MCHR2, MDFIC2, MICOS13, MRFAP1, MRPL32, MS4A15, MSANTD1, MUC1, MUC13, MUSK, MYEOV, MZB1, NBPF10, NFAM1, NHLH1, NKPD1,
NOX1, NPC2, NPFF, NPIPA3, NPIPA7, NRXN2, NTSR1, OAS1, OLAH, OR1B1, OR2F1, ORMDL3, PADI6, PAX5, PAX7, PBRM1, PCDHA3, PCDHGB4, PEAK3, PGBD1, PHETA1, PID1, PIK3R6, PLA2G4E, PLD5,
PLXNB1, PNKD, POP4, POU4F1, PPP1R3A, PPP1R3F, PRR22, PRR35, PSCA, PSD2, PSMA7, PSMD13, PTGDR, PTPN7, RAB7B, RAD1, RCN3, RIMBP2, RIN2, RNF220, ROPN1, RPL27, RPL37, RPLP2, RS1,
RTP3, SAPCD2, SBSN, SCIMP, SCYL1, SEC11A, SERPINA10, SETSIP, SH2D7, SHCBP1, SHISA8, SIRPB2, SLC17A8, SLC17A9, SLC22A1, SLC25A34, SLC26A4, SLC6A3, SLC9C2, SLCO1B1, SLCO1C1, SMDT1, SMIM22, SMPX, SNX5,
SOHLH1, SP140, SPDYC, SPDYE2B, SPI1, SRD5A2, SRPRA, SSMEM1, SSRP1, ST18, ST6GAL1, STON1, SYNGR4, TBATA, TBC1D26, TELO2, TENM2, TEX48, TMEM169, TMEM236, TMEM244, TMEM64, TMPRSS3, TMX1, TNS4,
TOMT, TONSL, TOPAZ1, TRAPPC3, TRAPPC6A, TSKS, TSPAN1, TSPAN16, TSSK6, TTC9B, TTR, TUBB6, UBAP2L, UBXN10, UCP3, UMODL1, VWC2L, WDR87, WFDC8, WNT11, WNT3A, WNT9B, XTBD1, ZBED6, ZCCHC12,
ZFP92, ZG16, ZNF200, ZNF208, ZNF334, ZNF433, ZNF639, ZNF648, ZNF707, ZNF850, ZPBP
